Gene set: CRCGN016_MCF10A.TP53.M_24H:F23
Species: Homo sapiens
Database: Harmonizome dataset Carcinogenome Chemical Perturbation Carcinogenicity Signatures
Description: 2-methylaniline 33.54 um perturbation at 24 h in MCF10A.TP53.M (Carcinogenome)
Set type: small molecule perturbation
Association: gene-small molecule perturbation associations by differential expression of gene following small molecule perturbation
Measurement: gene expression by L1000 assay

Increased expression (11):
DYRK3 CTNNAL1 CCP110 SNAP25 AGR2 STX1A RAB21 ZNF586 MELK DNAJB1 CHGB

Decreased expression (7):
TARBP1, ENOPH1, C2CD5, PSMD2, G3BP1, VPS8, TCTA
